Gene list: Dicer Knockout Nsclc Mirseq GSE57043 1
Species: Mus musculus
Database: Enrichr library RNAseq Automatic GEO Signatures Mouse
Study: GSE57043
Set type: genes differentially expressed between conditions of a GEO RNA-seq study

Up-regulated or higher (250):
Ada, Aspg, Ifi30, Zc3hav1l, Ppef1, Zfp568, Camkk1, Tcf24, Apob, Nr5a2, Galnt7, Abcc4, Trim6, Tm4sf1, Fetub, Clcn5, Abca1, Dcp2, Kctd19, Igf2bp2, Gsdmd, Slc17a2, Cubn, Vsig1, Pipox,
Man2b1, Cd274, Plat, Trpm6, Scrn1, Lgr4, Dbt, Lamc1, Golt1a, Amigo2, Ggcx, S100g, Pepd, Kat2b, Slc44a3, Tacc1, Sema4a, Hnf1a, Sgk3, Stk40, Afp, Icosl, Irak3, Calcrl, Malrd1,
Myo7b, Slc17a4, Ptprr, Abcg1, Sort1, Greb1l, Lgals9, Mapre2, Pygb, Ankib1, Meis1, Dnm3, Maoa, Lurap1l, Gm7816, Slc40a1, Necap1, Ttyh2, Prickle1, Abcc5, Apoa1, Eya1, Zfyve26, Parm1, Cdip1,
H6pd, Lyn, Akr1c12, Flrt3, Nol4l, Pcyt1a, Igf2r, Cyp3a13, Atxn1l, Stat2, Myo15b, Papss2, Tff3, Tgfbr1, Eml6, Fnbp1, Pex1, Etfbkmt, Fndc3b, Gls2, Arl5b, Atp6v1b2, Pdzrn3, Serinc5, Muc13,
Afm, Arid3a, Adcy9, Plcl2, Mxra8, Tnrc6b, Apobr, Myrf, Fgb, Epb41l5, Heg1, Entpd2, Erlin2, Dsc2, Bst1, Vmn2r79, Cdh6, Grn, Myo6, Hif1an, Nrk, Dennd5b, Amot, Sec16b, Ifi27,
Lamp1, Zbtb34, Tspan13, Slco5a1, Pcsk6, Tet3, Cldn12, Slc35c1, Selenop, Gde1, Nr6a1, Cfb, Ginm1, Shank2, 1110002E22Rik, Sema5a, Dnmt3a, Rnf43, Asrgl1, Dnah11, Vamp3, Olfml2b, Castor2, Tspan32, Ptprj,
Nid1, Mfap3l, Pde10a, Hic2, Dpp4, Itm2c, Sparc, Slc25a25, Tnrc6a, Ankrd52, Trf, Arid3b, Arc, Pnpla6, Frrs1, Dsp, Arl2bp, Bicc1, Glul, Slc26a2, Snx30, Klhl13, Arhgap28, Ddx3x, Adamts1,
Igf2bp3, Col4a1, Sema4g, Dab2, Glyr1, Pik3c2g, Tpcn1, Wfs1, Gab3, Nhsl2, Atp7a, Irak2, Itprid2, Kcnu1, Vil1, Renbp, Naip6, Rnasel, Sema3d, Pla2g1b, Sat1, Timp3, Cdhr5, Mov10, Arap3,
Sel1l3, Adcy7, Marveld2, Prtg, Tmem170, Brwd3, Dact2, Plekhh1, Pear1, Slc17a1, Zfp618, Pag1, Elmo1, Entpd5, Gxylt1, Serpinf2, Lgals4, Plekha8, Gpd1l, Nhlrc3, Ros1, Slfn2, Zmynd8, Gk5, Mtus1,
Igf2bp1, Mpp1, BC025446, Crebl2, Lepr, Prdm6, Cd177, Cry2, Dapk2, Ddc, Col5a1, Parp14, C9, Nagpa, Fbn1, Krt20, Agfg2, Pla1a, Get3, Nutf2-ps2, Elf4, Uap1l1, Slc44a1, Dmrt3, Rnf167

Down-regulated or lower (250):
Clip4, Cdcp1, Gja1, Lrrk2, C1qtnf1, Mapkapk3, Has2, Rorc, Gpc2, Ripor2, Tmeff1, Ptk2b, Engase, Lsp1, Zfp629, Ccnd2, Zbtb7c, Nkx2-3, Pdk1, Ddah2, Chst11, Pcdh19, Wnt7a, Mid2, Slit2,
Cntln, Kdr, Epcam, Sox9, Klhl7, Zfp503, Mcpt1, Prodh, Lrrn1, Krabd3, Lad1, Podxl, St14, Foxred2, Pogk, Wnt7b, Pitpnm3, Robo1, Trib2, Ppp1r14b, Rarg, Mal2, Artn, Lama3, Moxd1,
Nectin1, Galnt18, Pak1, Dtwd1, Sox7, Smoc2, Ripply1, Cacng7, Pik3r5, Ptchd1, Adgrl2, Mast4, Cisd3, Anpep, Ppp1r26, Scn5a, Slc6a9, Tead2, Pcdh18, Inhbb, Lclat1, Hr, Tbc1d9, Acan, Vangl2,
Tacstd2, Tmcc2, Rplp1, Tln2, Kcnn3, Tnc, Fam162a, Hspb8, Plxna4, Bcl7a, Snai2, Polr1d, Gtf3a, Dtna, Adarb1, Rbp1, Mpzl2, Zfpm2, Angptl2, Ccn3, Sox11, Ctse, H1f10, Ppp2r2c, Samd5,
Fam78b, Col6a2, Aldh3a1, Rplp0, Rin1, Cacna1g, Fgfr1, Plcg2, Rgs19, Pcyt1b, Smarcd3, Ank2, Vldlr, Vcam1, Wnt10a, Kctd12b, Gm42674, Flrt2, Mmp13, Adgrl3, Tesc, Ptpn13, Cyp1b1, Mvb12b, Pkp1,
Spns2, Cfh, Chst1, Gpc4, Col11a1, Klhl1, Ap1m2, Slc9a7, Slc6a15, Coro2b, Tcf7, Sspn, Ctsc, Gm10233, Trib3, RP23-328F3.4, Gm10297, Abtb3, Lamb3, Mrps17, 4930523C07Rik, Col6a1, Fam241b, Tspan11, Mctp1,
Sulf1, Amotl1, Sorl1, Gm15428, Ifitm3, Irx2, Krt7, Npr2, Kcnk1, Il4ra, Nop16, Syt8, Arhgap32, Adam12, Fmnl1, Esrp1, Kcnq1, Syt17, Arhgdig, Sirpa, Eif4g3, Gabrp, Ankrd29, Bcat1, Plod2,
Ptprb, Dclk1, Rcor2, Gm9847, S100a14, Slc12a2, Cd109, Ptk7, Smim3, Ppp1r9a, Gm13414, Npy4r, Ptprm, Sorcs2, Lrp1, Eya4, Tns4, Gpx2, Pak3, Tmem171, Elapor2, Rbms3, Ror2, Ephb6, Lif,
Cspg4, Fndc4, Apba1, Ccbe1, Mpp2, Slc5a7, Efnb1, Celsr2, Irx1, Glt1d1, Dok7, Stk39, Adss1, Prrx1, Mal, Spp1, Dusp4, Ar, Lmcd1, Hbegf, Mcpt4, Gramd2a, Dynap, Lhfpl4, Pdxk,
Fgd1, Slc9a5, Fam167a, Cldn6, Map3k9, Notch3, Sema3f, Spire1, Muc5b, Unc13c, Mab21l4, Dok1, Coq2, Plce1, S100a4, Zfp422, Arl3, Sema4f, Rps6ka6, Aldh18a1, Hmga1b, Elk3, Cfap20dc, G6pc3, Adamts7
